# nefopam-2317

Organism: Homo sapiens
Source: Harmonizome dataset CMAP Signatures of Differentially Expressed Genes for Small Molecules
Set type: small molecule perturbation
Association: gene-small molecule associations by differential expression of gene following small molecule perturbation
Measurement: gene expression by microarray

Increased expression (100):
- SPEG (striated muscle enriched protein kinase)
- ABCC3 (ATP binding cassette subfamily C member 3)
- FGFR1 (fibroblast growth factor receptor 1)
- PSAT1 (phosphoserine aminotransferase 1)
- AKR1D1 (aldo-keto reductase family 1 member D1)
- PCSK7 (proprotein convertase subtilisin/kexin type 7)
- MGAT3 (beta-1,4-mannosyl-glycoprotein 4-beta-N-acetylglucosaminyltransferase)
- TCHH (trichohyalin)
- WSCD1 (WSC domain sialate O sulfotransferase 1)
- GUCY2D (guanylate cyclase 2D, retinal)
- CFLAR (CASP8 and FADD like apoptosis regulator)
- NME5 (NME/NM23 family member 5)
- ESR1 (estrogen receptor 1)
- GYG2 (glycogenin 2)
- CRHR2 (corticotropin releasing hormone receptor 2)
- KREMEN2 (kringle containing transmembrane protein 2)
- PIGN (phosphatidylinositol glycan anchor biosynthesis class N)
- CYP4A11 (cytochrome P450 family 4 subfamily A member 11)
- ALDOB (aldolase, fructose-bisphosphate B)
- MST1L (macrophage stimulating 1 like (pseudogene))
- SPARC (secreted protein acidic and cysteine rich)
- HPGD (15-hydroxyprostaglandin dehydrogenase)
- CXXC4 (CXXC finger protein 4)
- ITIH2 (inter-alpha-trypsin inhibitor heavy chain 2)
- GSTT4 (glutathione S-transferase theta 4)
- S100A1 (S100 calcium binding protein A1)
- HPSE2 (heparanase 2 (inactive))
- PRKCI (protein kinase C iota)
- CAMKK2 (calcium/calmodulin dependent protein kinase kinase 2)
- DUSP9 (dual specificity phosphatase 9)
- TECPR2 (tectonin beta-propeller repeat containing 2)
- CD200 (CD200 molecule)
- SBNO2 (strawberry notch homolog 2)
- CPQ (carboxypeptidase Q)
- EPHB2 (EPH receptor B2)
- ARHGEF26 (Rho guanine nucleotide exchange factor 26)
- MAFF (MAF bZIP transcription factor F)
- PCNX1 (pecanex 1)
- SYK (spleen associated tyrosine kinase)
- POU4F1 (POU class 4 homeobox 1)
- APOC4 (apolipoprotein C4)
- OSGIN2 (oxidative stress induced growth inhibitor family member 2)
- ITPKA (inositol-trisphosphate 3-kinase A)
- BAZ2A (bromodomain adjacent to zinc finger domain 2A)
- RPGRIP1L (RPGRIP1 like)
- TNFRSF25 (TNF receptor superfamily member 25)
- CPEB1 (cytoplasmic polyadenylation element binding protein 1)
- PPIL2 (peptidylprolyl isomerase like 2)
- GMPR (guanosine monophosphate reductase)
- ABCA7 (ATP binding cassette subfamily A member 7)
- MAN1C1 (mannosidase alpha class 1C member 1)
- ZC3H7B (zinc finger CCCH-type containing 7B)
- IRF2BP1 (interferon regulatory factor 2 binding protein 1)
- IRF4 (interferon regulatory factor 4)
- ECE1 (endothelin converting enzyme 1)
- HAAO (3-hydroxyanthranilate 3,4-dioxygenase)
- ZNF589 (zinc finger protein 589)
- FCAR (Fc alpha receptor)
- RPS3A (ribosomal protein S3A)
- GATA2 (GATA binding protein 2)
- APOLD1 (apolipoprotein L domain containing 1)
- SIGLEC7 (sialic acid binding Ig like lectin 7)
- LILRB2 (leukocyte immunoglobulin like receptor B2)
- SPAM1 (sperm adhesion molecule 1)
- KLK13 (kallikrein related peptidase 13)
- S100A13 (S100 calcium binding protein A13)
- MYL4 (myosin light chain 4)
- DGCR2 (DiGeorge syndrome critical region gene 2)
- WIPI2 (WD repeat domain, phosphoinositide interacting 2)
- PDGFB (platelet derived growth factor subunit B)
- RIMS2 (regulating synaptic membrane exocytosis 2)
- EGFR (epidermal growth factor receptor)
- ERCC2 (ERCC excision repair 2, TFIIH core complex helicase subunit)
- CD8A (CD8 subunit alpha)
- RASGRP2 (RAS guanyl releasing protein 2)
- AVIL (advillin)
- SIRT5 (sirtuin 5)
- ASB1 (ankyrin repeat and SOCS box containing 1)
- EGR3 (early growth response 3)
- LIN28A (lin-28 RNA binding posttranscriptional regulator A)
- NTF3 (neurotrophin 3)
- GABBR2 (gamma-aminobutyric acid type B receptor subunit 2)
- HYMAI (hydatidiform mole associated and imprinted)
- TREM1 (triggering receptor expressed on myeloid cells 1)
- TBL1Y (transducin beta like 1 Y-linked)
- PTCRA (pre T cell antigen receptor alpha)
- SNX1 (sorting nexin 1)
- HEY2 (hes related family bHLH transcription factor with YRPW motif 2)
- SMAD1 (SMAD family member 1)
- VIPR1 (vasoactive intestinal peptide receptor 1)
- DICER1 (dicer 1, ribonuclease III)
- C6 (complement C6)
- SOAT2 (sterol O-acyltransferase 2)
- GRIP2 (glutamate receptor interacting protein 2)
- MTOR (mechanistic target of rapamycin kinase)
- ADAM22 (ADAM metallopeptidase domain 22)
- RNF125 (ring finger protein 125)
- NF1 (neurofibromin 1)
- FCMR (Fc mu receptor)
- RAD52 (RAD52 DNA repair protein)

Decreased expression (98):
- ITGA2 (integrin subunit alpha 2)
- BMP10 (bone morphogenetic protein 10)
- FAM30A (family with sequence similarity 30 member A)
- ATP6V0A4 (ATPase H+ transporting V0 subunit a4)
- CA5BP1 (carbonic anhydrase 5B pseudogene 1)
- TRIM21 (tripartite motif containing 21)
- XK (X-linked Kx blood group antigen, Kell and VPS13A binding protein)
- GNA14 (G protein subunit alpha 14)
- BTBD8 (BTB domain containing 8)
- NFKBIL1 (NFKB inhibitor like 1)
- CACNA1H (calcium voltage-gated channel subunit alpha1 H)
- MEFV (MEFV innate immunity regulator, pyrin)
- ADGRG2 (adhesion G protein-coupled receptor G2)
- MYO1F (myosin IF)
- TRIM5 (tripartite motif containing 5)
- ZNF665 (zinc finger protein 665)
- CRELD1 (CRELD disulfide isomerase 1)
- KEL (Kell metallo-endopeptidase (Kell blood group))
- VPS9D1 (VPS9 domain containing 1)
- ZBTB22 (zinc finger and BTB domain containing 22)
- TMUB2 (transmembrane and ubiquitin like domain containing 2)
- TBKBP1 (TBK1 binding protein 1)
- RNF39 (ring finger protein 39)
- BTBD7 (BTB domain containing 7)
- CCDC186 (coiled-coil domain containing 186)
- ACTR8 (actin related protein 8)
- H2BC11 (H2B clustered histone 11)
- C2orf68 (chromosome 2 open reading frame 68)
- NLRX1 (NLR family member X1)
- DNM1 (dynamin 1)
- LHX1 (LIM homeobox 1)
- KIF13A (kinesin family member 13A)
- PACS1 (phosphofurin acidic cluster sorting protein 1)
- C3 (complement C3)
- SAYSD1 (SAYSVFN motif domain containing 1)
- CRABP1 (cellular retinoic acid binding protein 1)
- CENPC (centromere protein C)
- ZFHX2 (zinc finger homeobox 2)
- CALCOCO1 (calcium binding and coiled-coil domain 1)
- MOCS1 (molybdenum cofactor synthesis 1)
- MAGEB2 (MAGE family member B2)
- IFT70A (intraflagellar transport 70A)
- B3GNT4 (UDP-GlcNAc:betaGal beta-1,3-N-acetylglucosaminyltransferase 4)
- POLL (DNA polymerase lambda)
- MAP3K20 (mitogen-activated protein kinase kinase kinase 20)
- DOK2 (docking protein 2)
- F3 (coagulation factor III, tissue factor)
- ZNF350 (zinc finger protein 350)
- PDZD8 (PDZ domain containing 8)
- MON1B (MON1 vesicular trafficking associated B)
- FRK (fyn related Src family tyrosine kinase)
- OGDH (oxoglutarate dehydrogenase)
- GTF2A1 (general transcription factor IIA subunit 1)
- SYNC (syncoilin, intermediate filament protein)
- ZNF446 (zinc finger protein 446)
- RPL23AP32 (ribosomal protein L23a pseudogene 32)
- CNGB3 (cyclic nucleotide gated channel subunit beta 3)
- MAL (mal, T cell differentiation protein (MAL blood group))
- FILIP1L (filamin A interacting protein 1 like)
- TOP6BL (TOP6B like initiator of meiotic double strand breaks)
- DNAL4 (dynein axonemal light chain 4)
- TTLL1 (TTL family tubulin polyglutamylase complex subunit L1)
- USP20 (ubiquitin specific peptidase 20)
- NYNRIN (NYN domain and retroviral integrase containing)
- SLC25A21 (solute carrier family 25 member 21)
- PRRG4 (proline rich and Gla domain 4)
- TOM1 (target of myb1 membrane trafficking protein)
- STX1A (syntaxin 1A)
- CYP1A1 (cytochrome P450 family 1 subfamily A member 1)
- ZDHHC24 (zDHHC palmitoyltransferase 24)
- PRKACG (protein kinase cAMP-activated catalytic subunit gamma)
- PTPRU (protein tyrosine phosphatase receptor type U)
- USP36 (ubiquitin specific peptidase 36)
- FKBP5 (FKBP prolyl isomerase 5)
- ORAI3 (ORAI calcium release-activated calcium modulator 3)
- ZNF324 (zinc finger protein 324)
- NCALD (neurocalcin delta)
- KCNN1 (potassium calcium-activated channel subfamily N member 1)
- FAM169A (family with sequence similarity 169 member A)
- TLR2 (toll like receptor 2)
- MAPKBP1 (mitogen-activated protein kinase binding protein 1)
- GPRASP3 (G protein-coupled receptor associated sorting protein family member 3)
- MMP2 (matrix metallopeptidase 2)
- KCNN2 (potassium calcium-activated channel subfamily N member 2)
- RAB3D (RAB3D, member RAS oncogene family)
- RP2 (RP2 activator of ARL3 GTPase)
- CPPED1 (calcineurin like phosphoesterase domain containing 1)
- NXPH4 (neurexophilin 4)
- CA11 (carbonic anhydrase 11 (inactive))
- MAGEF1 (MAGE family member F1)
- TTBK2 (tau tubulin kinase 2)
- VPS50 (VPS50 subunit of EARP/GARPII complex)
- PRELID3A (PRELI domain containing 3A)
- HYI (hydroxypyruvate isomerase (putative))
- CAMTA2 (calmodulin binding transcription activator 2)
- WDR91 (WD repeat domain 91)
- NIPAL2 (NIPA like domain containing 2)
- TRAPPC14 (trafficking protein particle complex subunit 14)
